Gene list: K562 RESMINOSTAT 10NM 24H
Species: Homo sapiens
Database: Enrichr library Sciplex Drug Perturbation Signatures 2025
Set type: genes differentially expressed after treatment with a drug or compound
Resource: https://jaspar.elixir.no/

Up-regulated or higher (499):
AARS1, ABL1, ACOT7, ACSL4, ACYP2, ADAMTS14, ADD3, ADGRB3, AFF1, AFF4, AFG1L, AFG2A, AGO2, AHCYL2, AIG1, AKAP10, AKR1A1, ANKLE2, ANKRD12, ANP32B, AP2B1, AP2M1, AP3D1, APOC1, ARHGAP11B,
ARHGAP15, ARHGAP24, ARHGAP35, ARID1A, ARID4B, ASB8, ATL2, ATP11B, ATP5F1C, ATP6V0A1, B3GALNT2, BAZ1B, BBS4, BCAP29, BCAT1, BCKDHB, BICRAL, BLTP2, BLVRB, BRD4, BRIP1, BSG, BST2, BTBD1, BTBD7,
CA8, CADM2, CALR, CAP1, CARD11, CBL, CCDC18, CCDC6, CCNI, CCSER2, CCT7, CD164, CDC14A, CDC42BPA, CDK5RAP2, CDYL, CHAF1A, CHID1, CMBL, CNKSR3, CNST, CNTRL, COPS2, COX6A1, COX6B1,
CPSF1, CRPPA, CTBP2, CTPS2, CTSD, CUX1, DCAF10, DCAF6, DENND5A, DGKH, DHRS3, DHRS7B, DIAPH3, DLGAP3, DNAAF3, DNAJA1, DNAJB14, DNAJC11, DNM3, DST, DSTYK, DTL, DTNBP1, DYNC1H1, DYNC1I2,
EDF1, EEF2K, EGFL7, EGLN1, EHBP1, EIF2B3, EIF3D, EIF5B, ELAVL1, ELOVL6, ENPP3, EPAS1, ERC1, ESRRB, EVI5, EXOC4, FAF1, FAM120B, FAM168A, FAM184A, FAM78A, FANCA, FBXW11, FERMT3, FLNA,
FLNB, FOXJ3, FOXO3, FOXP1, FRMD3, GAN, GATA1, GBE1, GDF15, GFOD1, GLCE, GLYR1, GMPS, GNB1, GNPTAB, GOLM2, GPBP1L1, GRINA, GSE1, GSPT1, GTF2IRD1, HACD3, HBG2, HBS1L, HDAC5,
HDLBP, HECTD1, HELLS, HERC1, HERC2, HERC4, HIBCH, HIC2, HMGXB4, HNRNPC, HNRNPM, HOOK3, HP1BP3, HS2ST1, HSP90B1, HSPA5, HSPA9, HSPG2, HYOU1, IARS1, IFT172, ILRUN, INO80, INTS7, IP6K1,
IQGAP1, IQGAP2, IREB2, ITGA5, ITGAV, ITPR1, JARID2, KCNQ5, KCTD20, KDM7A, KHSRP, KIAA0232, KIAA1958, KIDINS220, KIF1B, KIF2A, KIF3B, KIZ, KLHDC10, KLHL5, KPNB1, KSR1, LATS1, LBR, LMAN1,
LNX1, LOC112694756, LONP1, LRCH3, LRPPRC, LRRC4B, LYL1, LYN, LYRM4, MACROH2A1, MAML2, MAN1A1, MAP2K1, MAP3K4, MAP4, MARCHF7, MARK2, MAST2, MBD4, MBNL2, MBOAT2, MBOAT7, MCM7, MCM8, MCM9,
MCMBP, METTL15, MGA, MINK1, MLLT10, MLXIP, MMS22L, MOB1B, MOB3B, MORC3, MRPL13, MRPL30, MRPL42, MSH2, MSI2, MUSK, MYO18A, MYO18B, MZT2A, NADK, NCAM2, NCOR1, NDUFS6, NECTIN2, NEDD4L,
NES, NFATC3, NFE2L2, NFIA, NOP58, NQO2, NR1H2, NR2F2, NR6A1, NSMAF, NUCKS1, NUFIP2, NUMB, NUMBL, NUP62, NUP88, OLA1, OTUD4, P4HA1, PBRM1, PCDH9, PCGF6, PDIA3, PDIA4, PDIA6,
PDPK1, PDSS1, PDSS2, PEAK1, PFKFB4, PGPEP1, PHACTR2, PHLPP1, PHTF2, PI4KA, PKM, PLD3, PMEPA1, POFUT4, POLE, POLR2D, POLR3A, PPIB, PPM1E, PPM1F, PPME1, PPP1CC, PPP1R10, PPP1R9B, PPP2R5C,
PPP2R5D, PPP3CC, PPP6C, PPP6R3, PRKDC, PRPF8, PRRC2B, PSME4, PTBP1, PTGES2, PTPRJ, PUM1, PWWP3A, QPRT, R3HDM1, RAB22A, RAB8B, RABGAP1L, RABL6, RAD51B, RAD9A, RAI1, RALGAPA1, RBBP5, RBFOX2,
RBM10, RBM15, RCOR1, RCSD1, RERE, RERG, REV1, RHAG, RHOA, RHOH, RIOK3, RLF, RMDN3, RNF121, RNF149, RNF213, RNF24, ROCK2, RORA, RPL13A, RPL14, RPL18A, RPL23A, RPL31, RPL37,
RPL8, RPS14, RPS23, RPS6, RPS6KA3, RPS6KC1, RPS9, RPTOR, RREB1, RSBN1, RTF1, RUVBL2, RYBP, SAMD8, SASH1, SCFD2, SCG3, SCN9A, SEPTIN6, SEPTIN7, SERGEF, SERP1, SETD5, SFTPA2, SIPA1L1,
SLBP, SLC25A21, SLC25A36, SLC38A5, SLC40A1, SLC67A2, SLCO2B1, SMAD3, SMG7, SMIM7, SMURF1, SMURF2, SMYD2, SNRPD3, SNX29, SNX6, SOAT1, SORCS1, SPAG9, SPC25, SPOP, SPRED2, SQSTM1, SRPK2, SSH2,
SSR2, STARD9, STAT3, STAT5B, STMN1, STT3B, STX6, STYXL1, SUMF1, SUPT3H, SWI5, TAF3, TAGLN2, TANGO2, TAOK3, TASOR2, TAX1BP1, TBC1D22B, TBCE, TBCK, TBPL1, TCF12, TCF20, TEAD1, TGFBR3,
THRB, TLN1, TMED8, TMEM41A, TMSB10, TNFRSF1B, TNIK, TNPO1, TPGS2, TPI1, TPR, TPX2, TRA2A, TRA2B, TRAP1, TRIM28, TRIM56, TRIP12, TRPM7, TRPV2, TSPAN14, TTC28, TUBB, TULP4, TUSC3,
TXNRD1, U2SURP, UBA52, UBC, UBE2D3, UBE2E2, UBE2H, UBE2K, UBE2L3, UBE2Z, UBR3, UBR5, UBTF, USP14, USP20, USP34, USP6NL, USP8, VHL, VIRMA, VKORC1L1, VPS50, VPS54, VPS72, WASF2,
WDR12, XIAP, XRCC5, YDJC, YWHAE, YY1, ZBTB20, ZBTB38, ZBTB4, ZFP36L1, ZFPM1, ZFR, ZFYVE9, ZHX3, ZMYND8, ZNF100, ZNF106, ZNF280D, ZNF609, ZNF644, ZNF655, ZSCAN12, ZUP1, ZZZ3

Down-regulated or lower (499):
ZCCHC10, SCLT1, MAPK6, FBXL13, CHSY1, RAD23B, TTC17, MRPS10, CDKAL1, KDM2B, FXR1, PPM1D, FBXL17, SEMA4B, APOO, BICD1, RPRD1A, ANK3, TANK, ATXN7, RIC8B, CENPK, ZNF429, RPS15, PRAME,
VCF1, ALDH1A2, PCM1, ST3GAL3, ANKRD11, STIM1, CCDC47, INTS6, WT1, TTC7B, TYW1B, KHDC1, GNAQ, UQCRH, UBR4, ATF7IP2, CFH, KIAA1328, SRRM2, GFPT1, DLG1, PTK2B, EPB41, FKBP5, MRPL3,
IGF1R, CUL3, ANTXR2, KMT2E, FNDC3A, OXSR1, TAOK1, SRRM1, TBC1D22A, TNRC6B, ZC3HC1, PPP4R3A, BCL2L1, E2F3, SAMSN1, CCT8, LRSAM1, ZNF431, CUL4A, IDE, SS18L1, CCDC91, CPED1, TAF15, UBE2R2,
YWHAG, BCAS3, NMU, PIK3CB, SLC9A1, CEP350, FGF13, CHORDC1, DYM, UTP18, DFFA, MARCHF8, TMEM131, UBE4B, AK1, CDC27, COASY, NFYC, CHST11, FAR1, GON4L, ASPM, CHEK2, POMP, PLCL1,
NONO, PDLIM5, STAG2, PRRC2C, YWHAQ, FOXN2, DAPK1, RPS2, ZMIZ1, TCAIM, MAP4K4, NVL, OSBPL8, SKA2, CSE1L, USP15, OCIAD1, RPS3, FNDC3B, CSDE1, NUP160, PCMTD1, KPNA6, SCARB1, FAM13A,
BPTF, UBN2, ABCC4, CLSPN, ARL15, NFAT5, GAPDH, NEK1, CD2AP, HECTD4, LASP1, SMARCC1, PROC, SMARCA2, STX5, FLT1, SQLE, SEMA3A, RUFY2, PCBD2, CDR2, TXNIP, SLAIN2, FGD6, MINDY3,
FDFT1, AHCTF1, TET3, METTL16, RPS24, STON2, PTDSS2, CBFA2T3, ZKSCAN1, DNAJC7, ZMYM4, PAAF1, HMG20A, SLC13A3, CEP290, QTMAN, CAPZA2, FKBP15, PITRM1, TMOD3, KATNBL1, PRKAA1, ZNF326, GPATCH4, ABCC5,
POU2F1, SKIC3, MARCHF3, SFPQ, CHD9, TFCP2, EIF2AK1, PHKB, TICRR, MAST4, SFMBT2, CLTC, AEBP2, BUB1B, SHLD2, WNK1, IWS1, PRR16, MARCHF6, IFT88, SMARCA4, ABL2, SRSF4, RAB28, EZH2,
TMEM209, KAT6A, SLC7A5, VPS45, PARPBP, BBX, JAK1, RANBP10, GDI2, BMP2K, ANAPC5, SERINC5, TET1, CASP2, VWDE, CENPP, TOP3A, KMT2C, MACF1, HPRT1, TGFB1, ARHGAP6, CLSTN1, ITPRIP, HNRNPR,
DCAKD, COP1, TMEM123, RABEPK, MCAM, GPCPD1, NHP2, GOLGA4, NDE1, MAPRE2, ATAD3A, RHBDD2, CENPF, THADA, TOR1B, PDE3B, LYRM7, CREB3L2, GTF2I, MAPK14, PTK2, CAB39, MTHFR, TNKS, CEP85L,
STX8, RNF216, RUFY1, IKBIP, UBE2B, PRKCA, ACTN4, TMEM64, HMGA1, NBAS, ATAD5, CLASP2, ZFPM2, SNX14, SLC16A1, LMBR1, UTRN, SUZ12, CHPT1, ITFG1, ZNF789, KLHL23, MTF2, IPMK, POM121,
ZNF804B, SMG6, DCUN1D2, CENPC, HAUS6, RNASE3, GALNT1, NUSAP1, POLA1, FRRS1, IKZF1, KDM2A, POLR2B, TRIT1, FOXK1, GPHRA, ADAMTS3, MED28, ST6GAL1, EHMT1, KDM3B, PARD3B, QSER1, ATP5PB, CTCF,
LRBA, ZBTB35, CAMKMT, TBC1D15, SEPTIN9, AP3B1, UBP1, MFSD8, TACC3, CFAP161, TANC2, MED12, MCU, MBNL1, MANBA, ZNF638, BRWD1, COPB2, HMGCS1, ADCY7, COPA, CALCOCO2, VPS13D, ITCH, LRRC41,
STK24, TAF1D, EIF4G3, GALNT2, BRCA1, SMCHD1, RC3H1, ANKRD17, ELF2, RPS8, CHKA, KRT19, HMGCR, PHF14, ALKBH4, NT5C3A, TMC6, NUP107, FNIP2, TRIM24, IMMP1L, PDCD6, MRPS21, VCL, CCT4,
PRKCB, OSBPL3, MYB, FDPS, TRIM4, ANKRD27, ATXN7L1, ADGRV1, SPAST, DNM2, TMEM165, RPL28, MAP3K5, SOD2, USP39, KIF18B, TNRC6A, TRUB2, WDR70, PDXDC1, FASTKD1, COMMD10, SLC20A1, TENT2, STXBP5,
GATAD2A, EEA1, PKN2, KRT18, RMND5B, RCL1, PRKAR2B, RBBP8, AGAP1, UBR1, DPY19L3, ANP32A, ITGB3BP, KMT2A, ACAP2, PABPC1, RPL30, JAK2, PTPRB, RICTOR, CDK13, ARL13B, HIBADH, MICAL2, ATP2A2,
TIMP1, NDUFS4, LSM14A, NUDCD3, ANGPT1, SEC31A, MPP2, CPQ, SUCLG2, BNIP3L, HNRNPLL, NSRP1, FAM3C, ATXN10, NCK1, TM7SF3, SRP72, GAB2, AHI1, CLCN6, PCSK7, RINT1, IL6ST, SCYL2, SND1,
RBM3, TOMM70, PIAS1, DIAPH1, ZCCHC7, PLCB1, HSP90AA1, UBE3C, PRMT9, CATSPERB, ARPC3, GMCL1, DDX46, ZCCHC8, MYO9B, TFPI, CFAP299, SF3B3, GOLGB1, MYO1D, PDS5A, MRE11, REV3L, FOXRED2, ASF1B,
PAN3, STAM, PELI1, PRDX1, CAPZB, MLEC, HDAC8, USP48, NIPSNAP2, S100PBP, AFG3L2, SLC25A37, RAB7A, KRCC1, STIP1, ZNF207, TSPAN5, EP300, PNPLA8, ERICH1, RESF1, GNA12, TERF2, CDCP1, SNTA1,
CCDC88A, UGGT1, SREBF2, NAA15, NAA25, DNAJC6, SMYD3, USO1, LDLR, ZNF791, SOX6, IPO7, PHF12, PPIP5K2, UBA2, RRBP1, HDAC1, EIF2AK3, BRAF, ACSS2, DDX56, SPTBN1, HEPH, CALN1
